LJP006 MCF7 3H-canertinib-10
Homo sapiens, Enrichr library LINCS L1000 Chem Pert

Set type: genes differentially expressed after treatment with a drug or compound
Resource: https://clue.io/

Up-regulated or higher (37):
- ABHD4 (abhydrolase domain containing 4, N-acyl phospholipase B)
- ACSL1 (acyl-CoA synthetase long chain family member 1)
- AKR1B10 (aldo-keto reductase family 1 member B10)
- ALDH1A1 (aldehyde dehydrogenase 1 family member A1)
- ALDH2 (aldehyde dehydrogenase 2 family member)
- ALDH3A2 (aldehyde dehydrogenase 3 family member A2)
- BEX1 (brain expressed X-linked 1)
- CA12 (carbonic anhydrase 12)
- CES1 (carboxylesterase 1)
- CYP4F3 (cytochrome P450 family 4 subfamily F member 3)
- DIRAS3 (DIRAS family GTPase 3)
- EMX2 (empty spiracles homeobox 2)
- FADS1 (fatty acid desaturase 1)
- FGFR2 (fibroblast growth factor receptor 2)
- FTH1 (ferritin heavy chain 1)
- GCH1 (GTP cyclohydrolase 1)
- GCLM (glutamate-cysteine ligase modifier subunit)
- GULP1 (GULP PTB domain containing engulfment adaptor 1)
- HMGB2 (high mobility group box 2)
- HMOX1 (heme oxygenase 1)
- HSPA1A (heat shock protein family A (Hsp70) member 1A)
- INSIG1 (insulin induced gene 1)
- KCNJ15 (potassium inwardly rectifying channel subfamily J member 15)
- LGALS2 (galectin 2)
- LTF (lactotransferrin)
- LXN (latexin)
- MCUB (mitochondrial calcium uniporter dominant negative subunit beta)
- NEFL (neurofilament light chain)
- PAPSS2 (3'-phosphoadenosine 5'-phosphosulfate synthase 2)
- PAWR (pro-apoptotic WT1 regulator)
- PIR (pirin)
- PLCB1 (phospholipase C beta 1)
- S100A12 (S100 calcium binding protein A12)
- SCNN1A (sodium channel epithelial 1 subunit alpha)
- SERPINA1 (serpin family A member 1)
- SLC7A11 (solute carrier family 7 member 11)
- TFF3 (trefoil factor 3)

Down-regulated or lower (28):
LYPLA1 A2M CAMK2N1 KRT17 EIF5A MRPL15 HSPA8 AREG ITPR1 EGR2 SELENOP EGR1 IMPDH2 SPON2 DHRS2 KRT14 RRM2 EGR3 PFKP PGK1 IFRD2 GAS1 PEG3 RHOBTB3 NRN1
KRT23 DENND2D RGCC
